Organism: Homo sapiens
Source: Enrichr library LINCS L1000 Chem Pert
Set type: genes differentially expressed after treatment with a drug or compound
Resource: https://clue.io/

Up-regulated or higher (123):
DTYMK SSTR3 RPA2 OSER1 PGGHG CFHR4 SNAPC3 JUN RIMS2 DICER1 THAP11 SOD2 SEC61A2 EPN2 SLC38A6 RNH1 IGHM FRS3 SIKE1 BTF3P11 COL11A2 KLHL21 HSD17B11 SLC22A1 C1orf56
RPL31 ERC2 CASP10 MVB12B MAPKAPK5-AS1 IFI44L CCL25 ZSCAN5A POLR2J POP5 HHEX APEH SPINK2 PPP1R14B ATG4B ENSA SPATA6 SPPL2B PHGDH ZNF586 PLXDC1 CDC42 BSPRY SQLE BATF
GDI2 PODXL AURKA RNASEH2A SLC29A1 DBNDD1 CYP2E1 ACP1 ATP2C1 NET1 FBN1 ZWINT NREP CD84 IGF2R MELK RFX1 PLXNA1 ASB4 GID8 HNRNPH2 MCOLN1 SRC PLSCR2 ZSWIM1
DVL1 MNAT1 SNX6 HSP90B1 PRX CHST5 RFPL2 VEGFA FNBP1 POLR3F NPM1 CRTAP KNL1 PLS3 C5 ATP11B CASQ2 RITA1 SRGN SLC38A7 POLG2 SRPK3 PTMA ITGB4 HSPH1
IARS1 NRG1 RPL18 CNTN1 CENPC FSCN1 COL4A3 PLSCR4 SOX11 PRB1 CFAP410 SLC30A10 SNTB2 PGRMC1 EML3 ZWILCH SLC3A2 SPN PLXNB1 ACTN2 COPS7A DHX9 ASRGL1

Down-regulated or lower (63):
CSPG4, DMC1, LINC01565, EHMT1, FOSL1, ZSCAN16, HAT1, EIF5A, ZP2, ZSCAN12, ADM, BRD4, ADAM22, ALPL, GP2, GNG5, DNAH6, ZNHIT6, TP53BP1, ABCD1, ERN1, ASCL1, CREBBP, CDC14B, ATP2B3,
BLCAP, CSNK1A1, DKK3, ZZEF1, HCN2, CARMIL1, ZNHIT2, ZNF783, ASAP3, ATP9A, ZNF79, TDRD3, ECPAS, ACSBG1, ZNF839, CCL5, CLEC7A, ACO2, MTCL1, SPAG7, TMEM97, XBP1, BHLHE40, KIF14, ASGR2,
POLR1HASP, GNAS, HBB, BEND5, ZYX, ARHGAP33, ADCK2, CALU, ITIH4, CTAGE11P, GNAT1, AMDHD2, BNIP3

Gene list: CPC006 HCC515 6H-geldanamycin-10.0
